Gene set: AB-97-BI36_0.1uM
Species: Homo sapiens
Database: Harmonizome dataset NIBR DRUG-seq U2OS MoA Box Gene Expression Profiles
Description: Dose=0.1uM, N-[4-(dimethylamino)phenyl]-N'-hydroxyoctanediamide (Novartis, 46205757)
Link: https://pubchem.ncbi.nlm.nih.gov/compound/46205757
Set type: drug perturbation
Association: gene-drug perturbation associations by differential expression of gene following drug perturbation
Measurement: gene expression by RNA-seq

Increased expression (13):
- PPDPF (pancreatic progenitor cell differentiation and proliferation factor)
- FBXW5 (F-box and WD repeat domain containing 5)
- HSP90AB1 (heat shock protein 90 alpha family class B member 1)
- RPL31 (ribosomal protein L31)
- UBE2C (ubiquitin conjugating enzyme E2 C)
- APRT (adenine phosphoribosyltransferase)
- BAAT (bile acid-CoA:amino acid N-acyltransferase)
- REX1BD (required for excision 1-B domain containing)
- PGP (phosphoglycolate phosphatase)
- HCN1 (hyperpolarization activated cyclic nucleotide gated potassium channel 1)
- ARHGEF25 (Rho guanine nucleotide exchange factor 25)
- CD151 (CD151 molecule (Raph blood group))
- UCK2 (uridine-cytidine kinase 2)

Decreased expression (6):
- HOXB13 (homeobox B13)
- EMC10 (ER membrane protein complex subunit 10)
- ZNF174 (zinc finger protein 174)
- TOMM70 (translocase of outer mitochondrial membrane 70)
- ARRB1 (arrestin beta 1)
- MT1H (metallothionein 1H)
